# CPC005 HA1E 6H-pac 1-10.0

Organism: Homo sapiens
Source: Enrichr library LINCS L1000 Chem Pert
Set type: genes differentially expressed after treatment with a drug or compound
Resource: https://clue.io/

Up-regulated or higher (56):
- AASS (aminoadipate-semialdehyde synthase)
- ABCA4 (ATP binding cassette subfamily A member 4)
- ADH5 (alcohol dehydrogenase 5 (class III), chi polypeptide)
- ADRB1 (adrenoceptor beta 1)
- ANAPC13 (anaphase promoting complex subunit 13)
- ARHGAP19 (Rho GTPase activating protein 19)
- ATAD2 (ATPase family AAA domain containing 2)
- B4GALT4 (beta-1,4-galactosyltransferase 4)
- BAG3 (BAG cochaperone 3)
- BIRC2 (baculoviral IAP repeat containing 2)
- BTD (biotinidase)
- BTK (Bruton tyrosine kinase)
- C6orf62 (chromosome 6 open reading frame 62)
- CALHM2 (calcium homeostasis modulator family member 2)
- CALY (calcyon neuron specific vesicular protein)
- CASC3 (CASC3 exon junction complex subunit)
- CCNB2 (cyclin B2)
- CD3E (CD3 epsilon subunit of T-cell receptor complex)
- CEP76 (centrosomal protein 76)
- CXCR4 (C-X-C motif chemokine receptor 4)
- DCAF11 (DDB1 and CUL4 associated factor 11)
- DCK (deoxycytidine kinase)
- DYNLT3 (dynein light chain Tctex-type 3)
- ECD (ecdysoneless cell cycle regulator)
- ERAL1 (Era like 12S mitochondrial rRNA chaperone 1)
- FAIM (Fas apoptotic inhibitory molecule)
- FLJ42627 (uncharacterized LOC645644)
- FOXG1 (forkhead box G1)
- GABRP (gamma-aminobutyric acid type A receptor subunit pi)
- GADD45B (growth arrest and DNA damage inducible beta)
- GBE1 (1,4-alpha-glucan branching enzyme 1)
- GRN (granulin precursor)
- GTF2H3 (general transcription factor IIH subunit 3)
- H4C4 (H4 clustered histone 4)
- HS3ST3A1 (heparan sulfate-glucosamine 3-sulfotransferase 3A1)
- HSPG2 (heparan sulfate proteoglycan 2)
- IFT122 (intraflagellar transport 122)
- IL16 (interleukin 16)
- ITCH (itchy E3 ubiquitin protein ligase)
- JPT2 (Jupiter microtubule associated homolog 2)
- LDOC1 (LDOC1 regulator of NFKB signaling)
- MOK (MOK protein kinase)
- MTMR7 (myotubularin related protein 7)
- NKAPD1 (NKAP domain containing 1)
- NPDC1 (neural proliferation, differentiation and control 1)
- PCLAF (PCNA clamp associated factor)
- PGAM1 (phosphoglycerate mutase 1)
- PLCE1 (phospholipase C epsilon 1)
- RASGRP2 (RAS guanyl releasing protein 2)
- RFX5 (regulatory factor X5)
- RNH1 (ribonuclease/angiogenin inhibitor 1)
- RPS6KB1 (ribosomal protein S6 kinase B1)
- SGF29 (SAGA complex associated factor 29)
- TANK (TRAF family member associated NFKB activator)
- TLCD3A (TLC domain containing 3A)
- YJU2 (YJU2 splicing factor homolog)

Down-regulated or lower (78):
- ABAT (4-aminobutyrate aminotransferase)
- ABCE1 (ATP binding cassette subfamily E member 1)
- ABI2 (abl interactor 2)
- ACSBG1 (acyl-CoA synthetase bubblegum family member 1)
- ADCY2 (adenylate cyclase 2)
- AGK (acylglycerol kinase)
- APMAP (adipocyte plasma membrane associated protein)
- AQP1 (aquaporin 1 (Colton blood group))
- ARHGAP25 (Rho GTPase activating protein 25)
- ARHGAP26 (Rho GTPase activating protein 26)
- ARHGAP28 (Rho GTPase activating protein 28)
- ARHGAP33 (Rho GTPase activating protein 33)
- ATP2C1 (ATPase secretory pathway Ca2+ transporting 1)
- ATP5PF (ATP synthase peripheral stalk subunit F6)
- ATP6V1C1 (ATPase H+ transporting V1 subunit C1)
- ATXN1 (ataxin 1)
- BABAM2 (BRISC and BRCA1 A complex member 2)
- BMP7 (bone morphogenetic protein 7)
- CACNB1 (calcium voltage-gated channel auxiliary subunit beta 1)
- CALCRL (calcitonin receptor like receptor)
- CCDC91 (coiled-coil domain containing 91)
- CCL5 (C-C motif chemokine ligand 5)
- CCNC (cyclin C)
- CD7 (CD7 molecule)
- CDC14B (cell division cycle 14B)
- CDKL5 (cyclin dependent kinase like 5)
- CLPP (caseinolytic mitochondrial matrix peptidase proteolytic subunit)
- COMT (catechol-O-methyltransferase)
- COPS8 (COP9 signalosome subunit 8)
- CRB1 (crumbs cell polarity complex component 1)
- CTSE (cathepsin E)
- DAXX (death domain associated protein)
- DDX3X (DEAD-box helicase 3 X-linked)
- EGFR (epidermal growth factor receptor)
- EGLN1 (egl-9 family hypoxia inducible factor 1)
- ENPP1 (ectonucleotide pyrophosphatase/phosphodiesterase 1)
- EP300 (EP300 lysine acetyltransferase)
- FUBP1 (far upstream element binding protein 1)
- GJD2 (gap junction protein delta 2)
- GPR135 (G protein-coupled receptor 135)
- HBB (hemoglobin subunit beta)
- HHLA1 (HHLA1 neighbor of OC90)
- HLA-DRA (major histocompatibility complex, class II, DR alpha)
- HNRNPH2 (heterogeneous nuclear ribonucleoprotein H2)
- HOXA2 (homeobox A2)
- IDH2 (isocitrate dehydrogenase (NADP(+)) 2)
- IQCH (IQ motif containing H)
- ITGB5 (integrin subunit beta 5)
- KIF3B (kinesin family member 3B)
- KNG1 (kininogen 1)
- L1CAM (L1 cell adhesion molecule)
- L1TD1 (LINE1 type transposase domain containing 1)
- LHPP (phospholysine phosphohistidine inorganic pyrophosphate phosphatase)
- LOX (lysyl oxidase)
- LRBA (LPS responsive beige-like anchor protein)
- MAPKAPK2 (MAPK activated protein kinase 2)
- MYOZ2 (myozenin 2)
- NMT1 (N-myristoyltransferase 1)
- NPR2 (natriuretic peptide receptor 2)
- NPRL3 (NPR3 like, GATOR1 complex subunit)
- NPY4R (neuropeptide Y receptor Y4)
- NUP188 (nucleoporin 188)
- NUS1P3 (NUS1 pseudogene 3)
- PHC1 (polyhomeotic homolog 1)
- POLR2K (RNA polymerase II, I and III subunit K)
- PPID (peptidylprolyl isomerase D)
- PTPN13 (protein tyrosine phosphatase non-receptor type 13)
- RABGAP1L (RAB GTPase activating protein 1 like)
- RECK (reversion inducing cysteine rich protein with kazal motifs)
- SEC61A2 (SEC61 translocon subunit alpha 2)
- SH3BP5 (SH3 domain binding protein 5)
- SNTB2 (syntrophin beta 2)
- TBX10 (T-box transcription factor 10)
- TMEM230 (transmembrane protein 230)
- TP53BP1 (tumor protein p53 binding protein 1)
- UGCG (UDP-glucose ceramide glucosyltransferase)
- WNT6 (Wnt family member 6)
- ZNF10 (zinc finger protein 10)
